Set: CRCGN015_MCF10A_48H:L22
Species: Homo sapiens
Database: Harmonizome dataset Carcinogenome Chemical Perturbation Carcinogenicity Signatures
Description: carbon-tetrachloride 98.3 um perturbation at 48 h in MCF10A (Carcinogenome)
Set type: small molecule perturbation
Association: gene-small molecule perturbation associations by differential expression of gene following small molecule perturbation
Measurement: gene expression by L1000 assay

Increased expression (46):
CCDC92, STK10, PIEZO1, SMARCC1, RNF144A, TRAP1, CELF2, ACAA1, KLHL3, WDR7, NECAP1, RPAP1, ESYT1, SKIC2, PKIG, GTF3C1, FHIT, HERC2, MADD, GTPBP6, ZNF280A, PCM1, EIPR1, ZAP70, NIPSNAP2,
BNC2, CASP10, PHKA1, EML3, MEN1, AARS1, CMTR1, USP6NL, CLEC16A, LIMD1, VPS37B, DNAJC13, DCN, DHX30, KCNA3, KDM3B, CCDC86, CLASP2, PTGDR, ZNF280B, PTGER2

Decreased expression (26):
- GRN (granulin precursor)
- NSDHL (NAD(P) dependent 3-beta-hydroxysteroid dehydrogenase NSDHL)
- MSMO1 (methylsterol monooxygenase 1)
- KRT14 (keratin 14)
- KIF14 (kinesin family member 14)
- CD24 (CD24 molecule)
- TNIP1 (TNFAIP3 interacting protein 1)
- IFI30 (IFI30 lysosomal thiol reductase)
- TUBB4B (tubulin beta 4B class IVb)
- PDLIM1 (PDZ and LIM domain 1)
- TGFBI (transforming growth factor beta induced)
- PGAM4 (phosphoglycerate mutase family member 4)
- STXBP2 (syntaxin binding protein 2)
- TM9SF3 (transmembrane 9 superfamily member 3)
- TMSB4X (thymosin beta 4 X-linked)
- S100A2 (S100 calcium binding protein A2)
- BCAR3 (BCAR3 adaptor protein, NSP family member)
- TTPAL (alpha tocopherol transfer protein like)
- SPIB (Spi-B transcription factor)
- FBXO7 (F-box protein 7)
- ITGAV (integrin subunit alpha V)
- MRPL30 (mitochondrial ribosomal protein L30)
- ABCD3 (ATP binding cassette subfamily D member 3)
- CBX1 (chromobox 1)
- BDNF (brain derived neurotrophic factor)
- AGMAT (agmatinase (putative))
